Organism: Homo sapiens
Source: Enrichr library LINCS L1000 Chem Pert
Set type: genes differentially expressed after treatment with a drug or compound
Resource: https://clue.io/

Up-regulated or higher (108):
- GOSR2 (golgi SNAP receptor complex member 2)
- CARMIL1 (capping protein regulator and myosin 1 linker 1)
- NPR2 (natriuretic peptide receptor 2)
- C11orf71 (chromosome 11 open reading frame 71)
- TAF6 (TATA-box binding protein associated factor 6)
- DTNB (dystrobrevin beta)
- LSM14A (LSM14A mRNA processing body assembly factor)
- DKK3 (dickkopf Wnt signaling pathway inhibitor 3)
- ATAD2 (ATPase family AAA domain containing 2)
- EED (embryonic ectoderm development)
- BAG3 (BAG cochaperone 3)
- SERPINA6 (serpin family A member 6)
- ADARB1 (adenosine deaminase RNA specific B1)
- ADRA2A (adrenoceptor alpha 2A)
- HNRNPAB (heterogeneous nuclear ribonucleoprotein A/B)
- ITGB5 (integrin subunit beta 5)
- CEP72 (centrosomal protein 72)
- ACAA2 (acetyl-CoA acyltransferase 2)
- MAGOHB (mago homolog B, exon junction complex subunit)
- COQ8A (coenzyme Q8A)
- DECR2 (2,4-dienoyl-CoA reductase 2)
- CYP51A1 (cytochrome P450 family 51 subfamily A member 1)
- AP2S1 (adaptor related protein complex 2 subunit sigma 1)
- SMYD3 (SET and MYND domain containing 3)
- FGFR3 (fibroblast growth factor receptor 3)
- XK (X-linked Kx blood group antigen, Kell and VPS13A binding protein)
- JPT2 (Jupiter microtubule associated homolog 2)
- COA1 (cytochrome c oxidase assembly factor 1)
- ACSBG1 (acyl-CoA synthetase bubblegum family member 1)
- ARIH1 (ariadne RBR E3 ubiquitin protein ligase 1)
- ITGB4 (integrin subunit beta 4)
- NPAS1 (neuronal PAS domain protein 1)
- PTPN22 (protein tyrosine phosphatase non-receptor type 22)
- UBQLN2 (ubiquilin 2)
- BMP10 (bone morphogenetic protein 10)
- ING1 (inhibitor of growth family member 1)
- ARID5B (AT-rich interaction domain 5B)
- ARHGEF7 (Rho guanine nucleotide exchange factor 7)
- SLC14A2 (solute carrier family 14 member 2)
- CRK (CRK proto-oncogene, adaptor protein)
- CCKAR (cholecystokinin A receptor)
- CDC14B (cell division cycle 14B)
- INHBE (inhibin subunit beta E)
- CCDC59 (coiled-coil domain containing 59)
- NPAS2 (neuronal PAS domain protein 2)
- TBC1D1 (TBC1 domain family member 1)
- PRCP (prolylcarboxypeptidase)
- ATP2B3 (ATPase plasma membrane Ca2+ transporting 3)
- CALY (calcyon neuron specific vesicular protein)
- IL22RA1 (interleukin 22 receptor subunit alpha 1)
- NOX4 (NADPH oxidase 4)
- MPP3 (MAGUK p55 scaffold protein 3)
- KIF5B (kinesin family member 5B)
- PPIA (peptidylprolyl isomerase A)
- ADAMTS8 (ADAM metallopeptidase with thrombospondin type 1 motif 8)
- BBS4 (Bardet-Biedl syndrome 4)
- APMAP (adipocyte plasma membrane associated protein)
- GJB5 (gap junction protein beta 5)
- KIF5C (kinesin family member 5C)
- ARHGAP28 (Rho GTPase activating protein 28)
- ANKRD10 (ankyrin repeat domain 10)
- ATP11A (ATPase phospholipid transporting 11A)
- PPFIBP2 (PPFIB scaffold protein 2)
- EPOR (erythropoietin receptor)
- BICD2 (BICD cargo adaptor 2)
- CAD (carbamoyl-phosphate synthetase 2, aspartate transcarbamylase, and dihydroorotase)
- INPP5B (inositol polyphosphate-5-phosphatase B)
- UTP14A (UTP14A small subunit processome component)
- HLA-DRA (major histocompatibility complex, class II, DR alpha)
- NRF1 (nuclear respiratory factor 1)
- TCF12 (transcription factor 12)
- SATB1 (SATB homeobox 1)
- RBPMS (RNA binding protein, mRNA processing factor)
- HMOX1 (heme oxygenase 1)
- MYO1F (myosin IF)
- IFNA2 (interferon alpha 2)
- LINC01565 (long independently transcribed non-coding RNA 1565)
- NRCAM (neuronal cell adhesion molecule)
- APOE (apolipoprotein E)
- PPP2R5B (protein phosphatase 2 regulatory subunit B'beta)
- ALOX5AP (arachidonate 5-lipoxygenase activating protein)
- TMEM230 (transmembrane protein 230)
- ATP2A3 (ATPase sarcoplasmic/endoplasmic reticulum Ca2+ transporting 3)
- CAPN10 (calpain 10)
- AKR1B1 (aldo-keto reductase family 1 member B)
- AURKB (aurora kinase B)
- BRAP (BRCA1 associated protein)
- ADCK2 (aarF domain containing kinase 2)
- HDAC6 (histone deacetylase 6)
- GNAT1 (G protein subunit alpha transducin 1)
- ZWILCH (zwilch kinetochore protein)
- CD24 (CD24 molecule)
- PRKG1 (protein kinase cGMP-dependent 1)
- ABCA5 (ATP binding cassette subfamily A member 5)
- KCNS3 (potassium voltage-gated channel modifier subfamily S member 3)
- PPP1CA (protein phosphatase 1 catalytic subunit alpha)
- PPP2R5D (protein phosphatase 2 regulatory subunit B'delta)
- TPI1 (triosephosphate isomerase 1)
- ATP2B1 (ATPase plasma membrane Ca2+ transporting 1)
- ASAP2 (ArfGAP with SH3 domain, ankyrin repeat and PH domain 2)
- FAM149B1 (family with sequence similarity 149 member B1)
- PKP3 (plakophilin 3)
- GFAP (glial fibrillary acidic protein)
- REEP5 (receptor accessory protein 5)
- ABCD3 (ATP binding cassette subfamily D member 3)
- CA4 (carbonic anhydrase 4)
- CEP85 (centrosomal protein 85)
- IER3IP1 (immediate early response 3 interacting protein 1)

Down-regulated or lower (56):
- ANAPC5 (anaphase promoting complex subunit 5)
- AP3S2 (adaptor related protein complex 3 subunit sigma 2)
- ATP6V0E1 (ATPase H+ transporting V0 subunit e1)
- ATRAID (all-trans retinoic acid induced differentiation factor)
- BBLN (bublin coiled coil protein)
- BSPRY (B-box and SPRY domain containing)
- C3 (complement C3)
- CACNB2 (calcium voltage-gated channel auxiliary subunit beta 2)
- CDC42 (cell division cycle 42)
- CENPC (centromere protein C)
- CEP164 (centrosomal protein 164)
- CHIC2 (cysteine rich hydrophobic domain 2)
- CHL1 (cell adhesion molecule L1 like)
- CLEC16A (C-type lectin domain containing 16A)
- COL11A2 (collagen type XI alpha 2 chain)
- CREBBP (CREB binding lysine acetyltransferase)
- CYP2E1 (cytochrome P450 family 2 subfamily E member 1)
- DAG1 (dystroglycan 1)
- DICER1 (dicer 1, ribonuclease III)
- DNAH3 (dynein axonemal heavy chain 3)
- EML3 (EMAP like 3)
- FASTKD5 (FASTK mitochondrial RNA regulator 5)
- GABRR2 (gamma-aminobutyric acid type A receptor subunit rho2)
- HFE (homeostatic iron regulator)
- HIKESHI (heat shock protein nuclear import factor hikeshi)
- HSPH1 (heat shock protein family H (Hsp110) member 1)
- IGHM (immunoglobulin heavy constant mu)
- INPP1 (inositol polyphosphate-1-phosphatase)
- KXD1 (KxDL motif containing 1)
- MELK (maternal embryonic leucine zipper kinase)
- MISP (mitotic spindle positioning)
- NHLRC2 (NHL repeat containing 2)
- NPBWR2 (neuropeptides B and W receptor 2)
- NXT1 (nuclear transport factor 2 like export factor 1)
- PGRMC1 (progesterone receptor membrane component 1)
- PMP22 (peripheral myelin protein 22)
- POLR1HASP (POLR1H antisense, pseudogene)
- PRR5 (proline rich 5)
- RFC2 (replication factor C subunit 2)
- SEC61A2 (SEC61 translocon subunit alpha 2)
- SNHG20 (small nucleolar RNA host gene 20)
- SNTB2 (syntrophin beta 2)
- TLE1 (TLE family member 1, transcriptional corepressor)
- ZNF586 (zinc finger protein 586)
- ZNF821 (zinc finger protein 821)
- ZNF83 (zinc finger protein 83)
- ZNF839 (zinc finger protein 839)
- ZNF84 (zinc finger protein 84)
- ZNF93 (zinc finger protein 93)
- ZNHIT1 (zinc finger HIT-type containing 1)
- ZNRF4 (zinc and ring finger 4)
- ZP2 (zona pellucida glycoprotein 2)
- ZPBP (zona pellucida binding protein)
- ZRSR2 (zinc finger CCCH-type, RNA binding motif and serine/arginine rich 2)
- ZYX (zyxin)
- ZZEF1 (zinc finger ZZ-type and EF-hand domain containing 1)

Gene set: CPC004 HEPG2 6H-digoxin-10.0
